Organism: Homo sapiens
Source: Enrichr library LINCS L1000 Chem Pert
Set type: genes differentially expressed after treatment with a drug or compound
Resource: https://clue.io/

Up-regulated or higher (66):
- ALCAM (activated leukocyte cell adhesion molecule)
- ASNS (asparagine synthetase (glutamine-hydrolyzing))
- ATF3 (activating transcription factor 3)
- BAMBI (BMP and activin membrane bound inhibitor)
- BCL3 (BCL3 transcription coactivator)
- BHLHE40 (basic helix-loop-helix family member e40)
- BIRC3 (baculoviral IAP repeat containing 3)
- CCL2 (C-C motif chemokine ligand 2)
- CCL20 (C-C motif chemokine ligand 20)
- CCN1 (cellular communication network factor 1)
- CEBPD (CCAAT enhancer binding protein delta)
- CELF2 (CUGBP Elav-like family member 2)
- CHAC1 (ChaC glutathione specific gamma-glutamylcyclotransferase 1)
- CLDN4 (claudin 4)
- CX3CL1 (C-X3-C motif chemokine ligand 1)
- CXCL1 (C-X-C motif chemokine ligand 1)
- CXCL2 (C-X-C motif chemokine ligand 2)
- CXCL3 (C-X-C motif chemokine ligand 3)
- CXCL8 (C-X-C motif chemokine ligand 8)
- DAPK1 (death associated protein kinase 1)
- DDIT4 (DNA damage inducible transcript 4)
- DEPP1 (DEPP autophagy regulator 1)
- DHRS2 (dehydrogenase/reductase 2)
- EGR1 (early growth response 1)
- EMP1 (epithelial membrane protein 1)
- EPHB2 (EPH receptor B2)
- EPS8 (EGFR pathway substrate 8, signaling adaptor)
- ETS2 (ETS proto-oncogene 2, transcription factor)
- FOSB (FosB proto-oncogene, AP-1 transcription factor subunit)
- GADD45A (growth arrest and DNA damage inducible alpha)
- GDF15 (growth differentiation factor 15)
- HERPUD1 (homocysteine inducible ER protein with ubiquitin like domain 1)
- ICAM1 (intercellular adhesion molecule 1)
- IER2 (immediate early response 2)
- IER3 (immediate early response 3)
- IKBKE (inhibitor of nuclear factor kappa B kinase subunit epsilon)
- IKZF1 (IKAROS family zinc finger 1)
- IL32 (interleukin 32)
- JUN (Jun proto-oncogene, AP-1 transcription factor subunit)
- JUNB (JunB proto-oncogene, AP-1 transcription factor subunit)
- KLF4 (KLF transcription factor 4)
- KLF6 (KLF transcription factor 6)
- LDLR (low density lipoprotein receptor)
- LEF1 (lymphoid enhancer binding factor 1)
- MAFF (MAF bZIP transcription factor F)
- MTUS1 (microtubule associated scaffold protein 1)
- MYC (MYC proto-oncogene, bHLH transcription factor)
- NFKBIA (NFKB inhibitor alpha)
- NR4A1 (nuclear receptor subfamily 4 group A member 1)
- PDGFRL (platelet derived growth factor receptor like)
- PHLDA1 (pleckstrin homology like domain family A member 1)
- PSPH (phosphoserine phosphatase)
- RGS1 (regulator of G protein signaling 1)
- SELE (selectin E)
- SGK1 (serum/glucocorticoid regulated kinase 1)
- SLC2A6 (solute carrier family 2 member 6)
- SLC7A11 (solute carrier family 7 member 11)
- SOD2 (superoxide dismutase 2)
- TCIM (transcriptional and immune response regulator)
- TICAM1 (TIR domain containing adaptor molecule 1)
- TM4SF1 (transmembrane 4 L six family member 1)
- TNFAIP2 (TNF alpha induced protein 2)
- TNFAIP3 (TNF alpha induced protein 3)
- TSPAN8 (tetraspanin 8)
- VCAM1 (vascular cell adhesion molecule 1)
- ZFP36 (ZFP36 zinc finger CCCH-type)

Down-regulated or lower (36):
- ALDH1A3 (aldehyde dehydrogenase 1 family member A3)
- ARG1 (arginase 1)
- AUTS2 (activator of transcription and developmental regulator AUTS2)
- CA2 (carbonic anhydrase 2)
- CD24 (CD24 molecule)
- CFD (complement factor D)
- CHGB (chromogranin B)
- CP (ceruloplasmin)
- CPB1 (carboxypeptidase B1)
- DDX3Y (DEAD-box helicase 3 Y-linked)
- DEFB1 (defensin beta 1)
- DENND1B (DENN domain containing 1B)
- DSP (desmoplakin)
- ELANE (elastase, neutrophil expressed)
- EREG (epiregulin)
- FAS (Fas cell surface death receptor)
- IFITM3 (interferon induced transmembrane protein 3)
- IVNS1ABP (influenza virus NS1A binding protein)
- KRT14 (keratin 14)
- KRT4 (keratin 4)
- KRT5 (keratin 5)
- LAMB1 (laminin subunit beta 1)
- LEPR (leptin receptor)
- LTF (lactotransferrin)
- MFAP5 (microfibril associated protein 5)
- NR2F1 (nuclear receptor subfamily 2 group F member 1)
- OBSL1 (obscurin like cytoskeletal adaptor 1)
- PRTN3 (proteinase 3)
- S100A7 (S100 calcium binding protein A7)
- S100A9 (S100 calcium binding protein A9)
- SCG5 (secretogranin V)
- SELENOP (selenoprotein P)
- SERPINE2 (serpin family E member 2)
- SLPI (secretory leukocyte peptidase inhibitor)
- TCN1 (transcobalamin 1)
- TMEM45A (transmembrane protein 45A)

Gene set: LJP005 SKBR3 3H-nilotinib-10
